CPC006 THP1 6H-tyrphostin ag 1478-56.78
Homo sapiens, Enrichr library LINCS L1000 Chem Pert

Set type: genes differentially expressed after treatment with a drug or compound
Resource: https://clue.io/

Up-regulated or higher (119):
DCAF11 CCND2 AHR KDM4C BCAT2 FASTKD5 DKFZP434A062 INF2 FBXO7 ITGA4 DAPK1 DPT ACAA2 TAF4 OR10J1 ZNHIT3 DNMT1 NTRK2 C5 VAMP2 ETV2 NPDC1 CYP4A11 MAP7D1 C2CD5
AFF1 PTGDR H2BC8 KCNK5 NUDT9 HUNK BAP1 COPZ1 LAMP2 CAP2 COPS7B ZNF787 ZRSR2 DTX2 SYNRG PRKAG2 ADH5 ERG DNMT3L NPRL3 XPNPEP2 PHKA1 CAPN10 ASRGL1 ATP1B1
SRCAP PRKX GYS1 YIPF1 CBLL1 NR3C1 CCDC86 KAZN ENPP1 PIGF HK1 COPS8 PPIA CEP76 IGF1R CTSL CAPG PPFIBP2 NOSIP HUS1 CDC14A SLC25A13 NR0B2 ACD RPS6KB1
DNAJB4 ZNF407 TRIM13 ALDH7A1 BTD CCL25 HDAC6 ACTL7A KCTD7 YME1L1 ALG12 EXOSC4 ANKRA2 PGAM1 ITGB1BP1 NCR3 CYP2E1 CHAC1 NPHP4 CDH3 SLC27A3 ATP6V0A1 CYP1A2 FBXO9 MAGI1
CA4 CDC14B DNAJC6 FRMPD4 INO80B EI24 MARS1 CILP AAK1 ATP2B3 OSBPL7 TXNRD1 TBC1D1 HTR5A SFRP1 PSORS1C2 ZNF93 PRPH UBQLN2

Down-regulated or lower (82):
- ARL6IP4 (ARF like GTPase 6 interacting protein 4)
- ATP6V1D (ATPase H+ transporting V1 subunit D)
- TIMM9 (translocase of inner mitochondrial membrane 9)
- HTR3A (5-hydroxytryptamine receptor 3A)
- ZNF451 (zinc finger protein 451)
- H4C4 (H4 clustered histone 4)
- CRYZL1 (crystallin zeta like 1)
- MROH9 (maestro heat like repeat family member 9)
- EED (embryonic ectoderm development)
- CAPRIN1 (cell cycle associated protein 1)
- ACTR2 (actin related protein 2)
- ATP4A (ATPase H+/K+ transporting subunit alpha)
- EIF5A (eukaryotic translation initiation factor 5A)
- CALML5 (calmodulin like 5)
- STX4 (syntaxin 4)
- OGFOD2 (2-oxoglutarate and iron dependent oxygenase domain containing 2)
- ARF1 (ARF GTPase 1)
- CCNF (cyclin F)
- EIF4B (eukaryotic translation initiation factor 4B)
- TSR3 (TSR3 ribosome maturation factor)
- DPP6 (dipeptidyl peptidase like 6)
- TMEM267 (transmembrane protein 267)
- GM2A (ganglioside GM2 activator)
- DEPDC5 (DEP domain containing 5, GATOR1 subcomplex subunit)
- GFRA2 (GDNF family receptor alpha 2)
- AZI2 (5-azacytidine induced 2)
- CD24 (CD24 molecule)
- CHI3L1 (chitinase 3 like 1)
- RXYLT1 (ribitol xylosyltransferase 1)
- CAST (calpastatin)
- CAPNS1 (calpain small subunit 1)
- HBB (hemoglobin subunit beta)
- FKBP4 (FKBP prolyl isomerase 4)
- CHD4 (chromodomain helicase DNA binding protein 4)
- PTPRK (protein tyrosine phosphatase receptor type K)
- ADGRB1 (adhesion G protein-coupled receptor B1)
- CD7 (CD7 molecule)
- CD6 (CD6 molecule)
- RNMT (RNA guanine-7 methyltransferase)
- CD68 (CD68 molecule)
- FBXO9 (F-box protein 9)
- CYP3A43 (cytochrome P450 family 3 subfamily A member 43)
- CLEC7A (C-type lectin domain containing 7A)
- COPS5 (COP9 signalosome subunit 5)
- AGAP2 (ArfGAP with GTPase domain, ankyrin repeat and PH domain 2)
- AAK1 (AP2 associated kinase 1)
- CLTB (clathrin light chain B)
- CLDN7 (claudin 7)
- AMZ2 (archaelysin family metallopeptidase 2)
- MRPL19 (mitochondrial ribosomal protein L19)
- CCDC81 (coiled-coil domain containing 81)
- CXCL2 (C-X-C motif chemokine ligand 2)
- LPGAT1 (lysophosphatidylglycerol acyltransferase 1)
- TNIP1 (TNFAIP3 interacting protein 1)
- AKR7A3 (aldo-keto reductase family 7 member A3)
- IER3 (immediate early response 3)
- CYP1A1 (cytochrome P450 family 1 subfamily A member 1)
- AHCYL2 (adenosylhomocysteinase like 2)
- EPHX2 (epoxide hydrolase 2)
- IFNA2 (interferon alpha 2)
- CCND3 (cyclin D3)
- ADCK2 (aarF domain containing kinase 2)
- KCNF1 (potassium voltage-gated channel modifier subfamily F member 1)
- BMP1 (bone morphogenetic protein 1)
- ARHGAP33 (Rho GTPase activating protein 33)
- COBLL1 (cordon-bleu WH2 repeat protein like 1)
- APRT (adenine phosphoribosyltransferase)
- BBS4 (Bardet-Biedl syndrome 4)
- LYN (LYN proto-oncogene, Src family tyrosine kinase)
- NOTCH1 (notch receptor 1)
- SMNDC1 (survival motor neuron domain containing 1)
- DFFB (DNA fragmentation factor subunit beta)
- ETV6 (ETS variant transcription factor 6)
- API5 (apoptosis inhibitor 5)
- DNTTIP2 (deoxynucleotidyltransferase terminal interacting protein 2)
- ASB9 (ankyrin repeat and SOCS box containing 9)
- CCNC (cyclin C)
- CSH1 (chorionic somatomammotropin hormone 1)
- ABCF1 (ATP binding cassette subfamily F member 1)
- HCG4B (HLA complex group 4B)
- BCAT1 (branched chain amino acid transaminase 1)
- BAHD1 (bromo adjacent homology domain containing 1)
